Gene list: Perturb_4889_OE_BCL2L1_SRP131666
Species: Homo sapiens
Database: Harmonizome dataset PerturbAtlas Signatures of Differentially Expressed Genes for Gene Perturbations
Description: OE perturbation targeting BCL2L1 in embryonic stem cell H9 cell line (Study accession: SRP131666) (PerturbAtlas)
Set type: gene perturbation
Association: gene-gene perturbation associations by differential expression of gene A following perturbation of gene B
Measurement: gene expression by RNA-seq

Increased expression (24):
- ARRB1 (arrestin beta 1)
- ABHD12B (abhydrolase domain containing 12B)
- NOL3 (nucleolar protein 3)
- ZDHHC22 (zDHHC palmitoyltransferase 22)
- SCGB3A2 (secretoglobin family 3A member 2)
- GNG4 (G protein subunit gamma 4)
- DNMT3B (DNA methyltransferase 3 beta)
- TYW1B (tRNA-yW synthesizing protein 1 homolog B)
- HSPA8 (heat shock protein family A (Hsp70) member 8)
- CNMD (chondromodulin)
- SRSF1 (serine and arginine rich splicing factor 1)
- PRDX4 (peroxiredoxin 4)
- PDPN (podoplanin)
- NECTIN1 (nectin cell adhesion molecule 1)
- SLC38A5 (solute carrier family 38 member 5)
- FAAH (fatty acid amide hydrolase)
- TCP1 (t-complex 1)
- CCT2 (chaperonin containing TCP1 subunit 2)
- CHKB (choline kinase beta)
- PDZD4 (PDZ domain containing 4)
- ASS1 (argininosuccinate synthase 1)
- UCHL1 (ubiquitin C-terminal hydrolase L1)
- PQBP1 (polyglutamine binding protein 1)
- HHLA1 (HHLA1 neighbor of OC90)

Decreased expression (53):
- SLIT2 (slit guidance ligand 2)
- CCNA2 (cyclin A2)
- TOP2A (DNA topoisomerase II alpha)
- AASS (aminoadipate-semialdehyde synthase)
- SERPINE1 (serpin family E member 1)
- CCN2 (cellular communication network factor 2)
- GMFB (glia maturation factor beta)
- CLTC (clathrin heavy chain)
- MYH10 (myosin heavy chain 10)
- TAGLN (transgelin)
- RAB17 (RAB17, member RAS oncogene family)
- PCBP3 (poly(rC) binding protein 3)
- ZNF146 (zinc finger protein 146)
- LDHA (lactate dehydrogenase A)
- DUSP23 (dual specificity phosphatase 23)
- COL9A3 (collagen type IX alpha 3 chain)
- CKAP5 (cytoskeleton associated protein 5)
- PTPRZ1 (protein tyrosine phosphatase receptor type Z1)
- AHCTF1 (AT-hook containing transcription factor 1)
- H1-0 (H1.0 linker histone)
- NMD3 (NMD3 ribosome export adaptor)
- MAPK6 (mitogen-activated protein kinase 6)
- DST (dystonin)
- APLN (apelin)
- IQGAP1 (IQ motif containing GTPase activating protein 1)
- CAPN5 (calpain 5)
- AJUBA (ajuba LIM protein)
- HIF1A (hypoxia inducible factor 1 subunit alpha)
- ERVH48-1 (endogenous retrovirus group 48 member 1, envelope)
- SCAMP1 (secretory carrier membrane protein 1)
- SCFD1 (sec1 family domain containing 1)
- MARCHF7 (membrane associated ring-CH-type finger 7)
- NGFR (nerve growth factor receptor)
- SPTBN1 (spectrin beta, non-erythrocytic 1)
- SOCS1 (suppressor of cytokine signaling 1)
- USP9X (ubiquitin specific peptidase 9 X-linked)
- SF3B1 (splicing factor 3b subunit 1)
- CCND2 (cyclin D2)
- ADAM10 (ADAM metallopeptidase domain 10)
- ZNF185 (zinc finger protein 185 with LIM domain)
- THOC2 (THO complex subunit 2)
- SPTAN1 (spectrin alpha, non-erythrocytic 1)
- AP1M2 (adaptor related protein complex 1 subunit mu 2)
- CANT1 (calcium activated nucleotidase 1)
- RRM2B (ribonucleotide reductase regulatory TP53 inducible subunit M2B)
- CENPF (centromere protein F)
- ATRX (ATRX chromatin remodeler)
- CCNG1 (cyclin G1)
- NUP160 (nucleoporin 160)
- CNOT1 (CCR4-NOT transcription complex subunit 1)
- ARCN1 (archain 1 coat protein complex I subunit delta)
- ITGB1 (integrin subunit beta 1)
- MON2 (MON2 regulator of endosome-to-Golgi trafficking)
